Organism: Homo sapiens
Source: Enrichr library LINCS L1000 Chem Pert
Set type: genes differentially expressed after treatment with a drug or compound
Resource: https://clue.io/

Up-regulated or higher (36):
- EDA (ectodysplasin A)
- CD40 (CD40 molecule)
- PKLR (pyruvate kinase L/R)
- LIG3 (DNA ligase 3)
- RPA1 (replication protein A1)
- AMDHD2 (amidohydrolase domain containing 2)
- RREB1 (ras responsive element binding protein 1)
- WASHC3 (WASH complex subunit 3)
- DSG2 (desmoglein 2)
- DICER1 (dicer 1, ribonuclease III)
- ZNF586 (zinc finger protein 586)
- NBR1 (NBR1 autophagy cargo receptor)
- CRTC3 (CREB regulated transcription coactivator 3)
- MTMR7 (myotubularin related protein 7)
- SYNGR3 (synaptogyrin 3)
- MTCL1 (microtubule crosslinking factor 1)
- ANGEL2 (angel homolog 2)
- MELK (maternal embryonic leucine zipper kinase)
- NPEPL1 (aminopeptidase like 1)
- NRSN2 (neurensin 2)
- BSPRY (B-box and SPRY domain containing)
- PTK2B (protein tyrosine kinase 2 beta)
- NTRK2 (neurotrophic receptor tyrosine kinase 2)
- NOTCH1 (notch receptor 1)
- HSPH1 (heat shock protein family H (Hsp110) member 1)
- AHCYL2 (adenosylhomocysteinase like 2)
- TCERG1 (transcription elongation regulator 1)
- AOAH (acyloxyacyl hydrolase)
- AASS (aminoadipate-semialdehyde synthase)
- CRY2 (cryptochrome circadian regulator 2)
- NREP (neuronal regeneration related protein)
- BFSP2 (beaded filament structural protein 2)
- PPP1R14B (protein phosphatase 1 regulatory inhibitor subunit 14B)
- HSP90B1 (heat shock protein 90 beta family member 1)
- NRTN (neurturin)
- ZNF329 (zinc finger protein 329)

Down-regulated or lower (24):
ALMS1 APMAP BLK CDC14B COPB2 CTSE CUL5 DIAPH1 EEF1G ENPP1 GRIN1 HLA-DRA HNRNPH2 ID2 ITGA8 MBNL1 NOP14-AS1 NRG1 NUP93 RFX5 TMEM230 ZSCAN12 ZYX ZZEF1

Set: CPC002 VCAP 6H-jlk 6-10.0
